Set: nitrofural-3320
Species: Homo sapiens
Database: Harmonizome dataset CMAP Signatures of Differentially Expressed Genes for Small Molecules
Set type: small molecule perturbation
Association: gene-small molecule associations by differential expression of gene following small molecule perturbation
Measurement: gene expression by microarray

Increased expression (96):
- ABI3BP (ABI family member 3 binding protein)
- ADRA1D (adrenoceptor alpha 1D)
- ANKLE2 (ankyrin repeat and LEM domain containing 2)
- APBA2 (amyloid beta precursor protein binding family A member 2)
- APBB2 (amyloid beta precursor protein binding family B member 2)
- APC (APC regulator of Wnt signaling pathway)
- ARFRP1 (ARF related protein 1)
- ARHGEF10 (Rho guanine nucleotide exchange factor 10)
- ARPIN (actin related protein 2/3 complex inhibitor)
- ASAP3 (ArfGAP with SH3 domain, ankyrin repeat and PH domain 3)
- ATM (ATM serine/threonine kinase)
- B4GALT1 (beta-1,4-galactosyltransferase 1)
- BAIAP3 (BAI1 associated protein 3)
- BRDT (bromodomain testis associated)
- CASP4 (caspase 4)
- CD58 (CD58 molecule)
- CDHR2 (cadherin related family member 2)
- COL6A1 (collagen type VI alpha 1 chain)
- CSF1R (colony stimulating factor 1 receptor)
- CTIF (cap binding complex dependent translation initiation factor)
- CYP7B1 (cytochrome P450 family 7 subfamily B member 1)
- DAPP1 (dual adaptor of phosphotyrosine and 3-phosphoinositides 1)
- DCAF1 (DDB1 and CUL4 associated factor 1)
- DRD2 (dopamine receptor D2)
- ELP6 (elongator acetyltransferase complex subunit 6)
- EYA3 (EYA transcriptional coactivator and phosphatase 3)
- FGFR2 (fibroblast growth factor receptor 2)
- FGL2 (fibrinogen like 2)
- FHL1 (four and a half LIM domains 1)
- FLJ11292
- FLNC (filamin C)
- FOSL2 (FOS like 2, AP-1 transcription factor subunit)
- GABRB2 (gamma-aminobutyric acid type A receptor subunit beta2)
- GLRA1 (glycine receptor alpha 1)
- GNG4 (G protein subunit gamma 4)
- GPC1 (glypican 1)
- GPC3 (glypican 3)
- GPRIN2 (G protein regulated inducer of neurite outgrowth 2)
- GRM1 (glutamate metabotropic receptor 1)
- GRM7 (glutamate metabotropic receptor 7)
- GRM8 (glutamate metabotropic receptor 8)
- GUSBP3 (GUSB pseudogene 3)
- HIPK2 (homeodomain interacting protein kinase 2)
- HMOX1 (heme oxygenase 1)
- HP (haptoglobin)
- HYAL1 (hyaluronidase 1)
- KCNJ5 (potassium inwardly rectifying channel subfamily J member 5)
- KCNMA1 (potassium calcium-activated channel subfamily M alpha 1)
- KRT24 (keratin 24)
- LILRB2 (leukocyte immunoglobulin like receptor B2)
- LRP12 (LDL receptor related protein 12)
- LRRC17 (leucine rich repeat containing 17)
- LSM4 (LSM4 homolog, U6 small nuclear RNA and mRNA degradation associated)
- MFAP3L (microfibril associated protein 3 like)
- MORC1 (MORC family CW-type zinc finger 1)
- MYL4 (myosin light chain 4)
- NAALAD2 (N-acetylated alpha-linked acidic dipeptidase 2)
- NLGN1 (neuroligin 1)
- OCA2 (OCA2 melanosomal transmembrane protein)
- PADI4 (peptidyl arginine deiminase 4)
- PDE12 (phosphodiesterase 12)
- PDLIM5 (PDZ and LIM domain 5)
- PTGIS (prostaglandin I2 synthase)
- RAD23B (RAD23 nucleotide excision repair protein B)
- RAD52 (RAD52 DNA repair protein)
- RALGPS2 (Ral GEF with PH domain and SH3 binding motif 2)
- RBPMS (RNA binding protein, mRNA processing factor)
- RGS12 (regulator of G protein signaling 12)
- RGS14 (regulator of G protein signaling 14)
- S100A11 (S100 calcium binding protein A11)
- SAMD9 (sterile alpha motif domain containing 9)
- SERHL2 (serine hydrolase like 2)
- SLC11A1 (solute carrier family 11 member 1)
- SLC1A7 (solute carrier family 1 member 7)
- SMR3A (submaxillary gland androgen regulated protein 3A)
- SPAG8 (sperm associated antigen 8)
- SPHK2 (sphingosine kinase 2)
- SPINK2 (serine peptidase inhibitor Kazal type 2)
- SPTLC3 (serine palmitoyltransferase long chain base subunit 3)
- STEAP1 (STEAP family member 1)
- STEAP4 (STEAP4 metalloreductase)
- SULT1B1 (sulfotransferase family 1B member 1)
- SULT1E1 (sulfotransferase family 1E member 1)
- SULT4A1 (sulfotransferase family 4A member 1)
- SYNE1 (spectrin repeat containing nuclear envelope protein 1)
- TAT (tyrosine aminotransferase)
- TEX13A (testis expressed 13A)
- TIGD6 (tigger transposable element derived 6)
- TIMM8A (translocase of inner mitochondrial membrane 8A)
- TRAK1 (trafficking kinesin protein 1)
- TRIO (trio Rho guanine nucleotide exchange factor)
- UGT2B15 (UDP glucuronosyltransferase family 2 member B15)
- VIPR2 (vasoactive intestinal peptide receptor 2)
- WIPF1 (WAS/WASL interacting protein family member 1)
- WSB1 (WD repeat and SOCS box containing 1)
- ZNF440 (zinc finger protein 440)

Decreased expression (99):
- ABHD17B (abhydrolase domain containing 17B, depalmitoylase)
- ACADS (acyl-CoA dehydrogenase short chain)
- ACSL4 (acyl-CoA synthetase long chain family member 4)
- ADM (adrenomedullin)
- AGPAT3 (1-acylglycerol-3-phosphate O-acyltransferase 3)
- ANKFY1 (ankyrin repeat and FYVE domain containing 1)
- ARHGEF16 (Rho guanine nucleotide exchange factor 16)
- ARRB1 (arrestin beta 1)
- ASAP1 (ArfGAP with SH3 domain, ankyrin repeat and PH domain 1)
- C1orf35 (chromosome 1 open reading frame 35)
- C3 (complement C3)
- C8orf44 (chromosome 8 putative open reading frame 44)
- CBX8 (chromobox 8)
- CCDC121 (coiled-coil domain containing 121)
- CCNL2 (cyclin L2)
- CCNO (cyclin O)
- CDK18 (cyclin dependent kinase 18)
- CERS4 (ceramide synthase 4)
- CHRM3 (cholinergic receptor muscarinic 3)
- COL9A2 (collagen type IX alpha 2 chain)
- CRY2 (cryptochrome circadian regulator 2)
- CWF19L1 (CWF19 like cell cycle control factor 1)
- CYP4B1 (cytochrome P450 family 4 subfamily B member 1)
- DYNC2H1 (dynein cytoplasmic 2 heavy chain 1)
- EFNA3 (ephrin A3)
- EHMT1 (euchromatic histone lysine methyltransferase 1)
- EPHX2 (epoxide hydrolase 2)
- ERCC5 (ERCC excision repair 5, endonuclease)
- ERN2 (endoplasmic reticulum to nucleus signaling 2)
- EXD3 (exonuclease 3'-5' domain containing 3)
- FBXL7 (F-box and leucine rich repeat protein 7)
- FER (FER tyrosine kinase)
- FERRY3 (FERRY endosomal RAB5 effector complex subunit 3)
- FKBP10 (FKBP prolyl isomerase 10)
- GBP2 (guanylate binding protein 2)
- GNA12 (G protein subunit alpha 12)
- GNG7 (G protein subunit gamma 7)
- GPR143 (G protein-coupled receptor 143)
- H1-0 (H1.0 linker histone)
- H2AC16 (H2A clustered histone 16)
- H2BC17 (H2B clustered histone 17)
- IFI6 (interferon alpha inducible protein 6)
- INAVA (innate immunity activator)
- ITGA10 (integrin subunit alpha 10)
- KCTD7 (potassium channel tetramerization domain containing 7)
- KLF3 (KLF transcription factor 3)
- LIG4 (DNA ligase 4)
- LIN7A (lin-7 cell polarity scaffold A)
- LINC03124 (long independently transcribed non-coding RNA 3124)
- LMAN1 (lectin, mannose binding 1)
- LOC730101 (uncharacterized LOC730101)
- LRRC20 (leucine rich repeat containing 20)
- LZTS3 (leucine zipper tumor suppressor family member 3)
- MACF1 (microtubule actin crosslinking factor 1)
- METTL16 (methyltransferase 16, RNA N6-adenosine)
- MUL1 (mitochondrial E3 ubiquitin protein ligase 1)
- MVP (major vault protein)
- NIPAL2 (NIPA like domain containing 2)
- NOD1 (nucleotide binding oligomerization domain containing 1)
- NOL10 (nucleolar protein 10)
- NPM3 (nucleophosmin/nucleoplasmin 3)
- NPTX1 (neuronal pentraxin 1)
- NPY5R (neuropeptide Y receptor Y5)
- NUDT18 (nudix hydrolase 18)
- ODAD2 (outer dynein arm docking complex subunit 2)
- OR7E47P (olfactory receptor family 7 subfamily E member 47 pseudogene)
- PCOTH (prostate and testis expressed opposite C1QTNF9B and MIPEP)
- PCSK7 (proprotein convertase subtilisin/kexin type 7)
- PIP5K1C (phosphatidylinositol-4-phosphate 5-kinase type 1 gamma)
- PLEKHB1 (pleckstrin homology domain containing B1)
- PODXL2 (podocalyxin like 2)
- PPP2R3B (protein phosphatase 2 regulatory subunit B''beta)
- PPP4R3B (protein phosphatase 4 regulatory subunit 3B)
- RAB23 (RAB23, member RAS oncogene family)
- RNF208 (ring finger protein 208)
- RRAGB (Ras related GTP binding B)
- RWDD3 (RWD domain containing 3)
- SCML2 (Scm polycomb group protein like 2)
- SLC26A2 (solute carrier family 26 member 2)
- SLC67A1-AS (SLC67A1 antisense RNA)
- SP1 (Sp1 transcription factor)
- SPSB1 (splA/ryanodine receptor domain and SOCS box containing 1)
- STAB2 (stabilin 2)
- STK16 (serine/threonine kinase 16)
- STRA6 (signaling receptor and transporter of retinol STRA6)
- TBC1D17 (TBC1 domain family member 17)
- TBL1XR1 (TBL1X/Y related 1)
- TMEM254 (transmembrane protein 254)
- TRIM25 (tripartite motif containing 25)
- TSPAN1 (tetraspanin 1)
- USB1 (U6 snRNA biogenesis phosphodiesterase 1)
- WDR19 (WD repeat domain 19)
- WDR62 (WD repeat domain 62)
- ZBTB6 (zinc finger and BTB domain containing 6)
- ZNF137P (zinc finger protein 137, pseudogene)
- ZNF573 (zinc finger protein 573)
- ZNF586 (zinc finger protein 586)
- ZNF675 (zinc finger protein 675)
- ZW10 (zw10 kinetochore protein)
